reserpine-3003
Homo sapiens, Harmonizome dataset CMAP Signatures of Differentially Expressed Genes for Small Molecules

Set type: small molecule perturbation
Association: gene-small molecule associations by differential expression of gene following small molecule perturbation
Measurement: gene expression by microarray

Increased expression (99):
- ZBTB20 (zinc finger and BTB domain containing 20)
- CFAP410 (cilia and flagella associated protein 410)
- NR4A3 (nuclear receptor subfamily 4 group A member 3)
- IFNA21 (interferon alpha 21)
- ZFP36L1 (ZFP36 like 1 zinc finger CCCH-type)
- EPN3 (epsin 3)
- IRF4 (interferon regulatory factor 4)
- THBS1 (thrombospondin 1)
- LMOD1 (leiomodin 1)
- HUWE1 (HECT, UBA and WWE domain containing E3 ubiquitin protein ligase 1)
- POLL (DNA polymerase lambda)
- HSF2BP (heat shock transcription factor 2 binding protein)
- MS4A4A (membrane spanning 4-domains A4A)
- MST1R (macrophage stimulating 1 receptor)
- TNFRSF12A (TNF receptor superfamily member 12A)
- SHOX2 (SHOX homeobox 2)
- NR5A2 (nuclear receptor subfamily 5 group A member 2)
- CCL11 (C-C motif chemokine ligand 11)
- STK38 (serine/threonine kinase 38)
- TSPAN2 (tetraspanin 2)
- HOXD10 (homeobox D10)
- ASAP3 (ArfGAP with SH3 domain, ankyrin repeat and PH domain 3)
- ANG (angiogenin)
- VGF (VGF nerve growth factor inducible)
- ITGBL1 (integrin subunit beta like 1)
- MMP14 (matrix metallopeptidase 14)
- NCKIPSD (NCK interacting protein with SH3 domain)
- HOXC4 (homeobox C4)
- SSPN (sarcospan)
- SCAND2P (SCAN domain containing 2 pseudogene)
- CEACAM7 (CEA cell adhesion molecule 7)
- ATP2B3 (ATPase plasma membrane Ca2+ transporting 3)
- TAT (tyrosine aminotransferase)
- C1QTNF1 (C1q and TNF related 1)
- TRIM49 (tripartite motif containing 49)
- IL24 (interleukin 24)
- SEZ6L (seizure related 6 homolog like)
- ZNF646 (zinc finger protein 646)
- SCIN (scinderin)
- KLF6 (KLF transcription factor 6)
- EPM2A (EPM2A glucan phosphatase, laforin)
- SH3TC1 (SH3 domain and tetratricopeptide repeats 1)
- EXPH5 (exophilin 5)
- DGCR8 (DGCR8 microprocessor complex subunit)
- ALDH1B1 (aldehyde dehydrogenase 1 family member B1)
- CEACAM4 (CEA cell adhesion molecule 4)
- RNF39 (ring finger protein 39)
- FSHB (follicle stimulating hormone subunit beta)
- EVA1B (eva-1 homolog B)
- KLHL18 (kelch like family member 18)
- SLC5A1 (solute carrier family 5 member 1)
- ZC3H13 (zinc finger CCCH-type containing 13)
- CD22 (CD22 molecule)
- MLF1 (myeloid leukemia factor 1)
- ZNF214 (zinc finger protein 214)
- FGF9 (fibroblast growth factor 9)
- MYH11 (myosin heavy chain 11)
- SNAPC2 (small nuclear RNA activating complex polypeptide 2)
- NR4A2 (nuclear receptor subfamily 4 group A member 2)
- EXOSC2 (exosome component 2)
- PAGE1 (PAGE family member 1)
- SGCB (sarcoglycan beta)
- SPHK2 (sphingosine kinase 2)
- PDE1C (phosphodiesterase 1C)
- KIF24 (kinesin family member 24)
- STRA6 (signaling receptor and transporter of retinol STRA6)
- ICOSLG (inducible T cell costimulator ligand)
- EPHB2 (EPH receptor B2)
- MYRF (myelin regulatory factor)
- PPL (periplakin)
- ITGA2B (integrin subunit alpha 2b)
- HFE (homeostatic iron regulator)
- CALB1 (calbindin 1)
- SGCD (sarcoglycan delta)
- CX3CL1 (C-X3-C motif chemokine ligand 1)
- NOP16 (NOP16 nucleolar protein)
- FJX1 (four-jointed box kinase 1)
- PPP1R3A (protein phosphatase 1 regulatory subunit 3A)
- STARD5 (StAR related lipid transfer domain containing 5)
- OXTR (oxytocin receptor)
- GRIK5 (glutamate ionotropic receptor kainate type subunit 5)
- ZNF287 (zinc finger protein 287)
- SRCAP (Snf2 related CREBBP activator protein)
- PCSK5 (proprotein convertase subtilisin/kexin type 5)
- TAS2R4 (taste 2 receptor member 4)
- SLITRK2 (SLIT and NTRK like family member 2)
- PALLD (palladin, cytoskeletal associated protein)
- CYP2D6 (cytochrome P450 family 2 subfamily D member 6 (gene/pseudogene))
- DOCK5 (dedicator of cytokinesis 5)
- SULT4A1 (sulfotransferase family 4A member 1)
- RNF122 (ring finger protein 122)
- NBR2 (neighbor of BRCA1 lncRNA 2)
- MATCAP2 (microtubule associated tyrosine carboxypeptidase 2)
- CD300C (CD300c molecule)
- RASAL2 (RAS protein activator like 2)
- ARAP1 (ArfGAP with RhoGAP domain, ankyrin repeat and PH domain 1)
- NDUFA2 (NADH:ubiquinone oxidoreductase subunit A2)
- HYI (hydroxypyruvate isomerase (putative))
- RAB26 (RAB26, member RAS oncogene family)

Decreased expression (100):
VNN1 SLC16A4 FAM106A MLYCD NOCT ENTPD6 CARF ADGB TANC2 C3orf18 PLAT PRR4 SMUG1 CCDC85C BIK RBM12B-AS1 SLC16A6 LSM14B NMUR1 C8A TLR8 GPATCH2L ARAP3 PECR HDAC7
ABHD17B ZSCAN31 DDX6 CEP295 SPAG1 ALDOAP2 NLGN1 IGH AIM2 H1-6 MUC6 IFIT1 ACP3 PLCB3 FGL2 SEZ6L2 TOM1 SUPT3H TGM5 DOLK ECI2 CISH APBB1IP CSGALNACT1 ELP6
CTNNBIP1 ATG9A SPATA2L LATS1 SLITRK5 FBXL2 LRP5L HOXB9 MTERF4 PRO2964 NOD1 GIPC1 RAB23 SCAMP4 LOC100287590 ZKSCAN8 EPHX1 CLCN5 KIF1B GSDMD CDK6 IFT81 LTBP2 CNR2 ARHGEF10L
GPR27 BTBD2 EYA3 RAB3IL1 SERPINB10 BIRC3 GNRH1 CD82 GSTA4 DHRS3 TAF13 GABRP MTSS2 CCDC71 ZNF81 LRP5 H2AC14 SLC44A1 PITPNM1 KCNA3 OLR1 CHRNB1 LY6E SEMA3G VPS11
